Gene set: Genes Changed In Cortex Of HdhQ175 Mice GSE89505
Species: Mus musculus
Database: Enrichr library HDSigDB Mouse 2021
Study: GSE89505
Set type: gene signatures collected for Huntington's disease research
Resource: https://www.hdinhd.org/

Genes (1304):
A2m, Abca7, Abcc12, Abhd1, Abi3bp, Ackr2, Acot1, Acp7, Acrbp, Acta1, Acvr1c, Acy3, Adam1b, Adam33, Adam8, Adamts13, Adamts7, Adgrd1, Adgrf2, Adgrf4, Adgrg2, Adgrg6, Adora2a, Adra2b, Adrb3,
Afmid, Ager, Agmat, Agpat2, Agt, Aifm3, Ak8, Akap14, Aldh1b1, Aldoc, Alkal2, Allc, Alox12b, Alpk3, Amh, Angpt1, Ankk1, Ankrd22, Ankrd33b, Ankrd53, Ankrd63, Anln, Ano2, Ano3, Anxa10,
Aoah, Aoc2, Ap1g2, Ap5b1, Apbb1ip, Apoc3, Apol6, Apold1, Aqp7, Arc, Arg2, Arhgap10, Arhgef39, Arid3b, Arid3c, Arl10, Arl4d, Arpp19, Arpp21, Arr3, Arsi, Asap3, Asb11, Asb9, Asic3,
Asl, Aspdh, Asprv1, Atad2b, Atp10b, Atp2b2, Atp4a, Atp6v1c2, Atraid, Aurkc, Avil, Avp, Avpr1a, Avpr2, B3gnt8, B4galnt3, Baiap2, Baiap2l2, Baiap3, Bambi, Barx1, Batf3, Baz1a, Bcl2l15, Best3,
Bfsp1, Bfsp2, Bhlhe23, Bhlhe40, Bhmt1b, Bhmt2, Birc5, Bmp1, Bmp4, Bnipl, Brca1, Brip1, Brs3, Bsph1, Bspry, Btbd16, Btc, Btg2, C1ql2, C1qtnf9, C2cd4c, C4b, Cables1, Cabp1, Cabp4,
Cabp7, Cabyr, Cacng1, Camk1g, Camk2a, Camk2n1, Camk4, Camkk1, Camkk2, Cand2, Capn12, Cartpt, Casr, Catsperz, Cbr3, Cbx4, Cbx8, Ccdc102a, Ccdc134, Ccdc158, Ccdc183, Ccdc188, Ccdc3, Ccdc87, Ccer1,
Cckbr, Ccl25, Ccl3, Ccn1, Ccn2, Ccn4, Ccr1, Ccr6, Cd160, Cd164l2, Cd180, Cd19, Cd2, Cd22, Cd4, Cd6, Cd7, Cd72, Cd82, Cd8a, Cdc25b, Cdc45, Cdc50b, Cdca2, Cdca3,
Cdcp1, Cdh15, Cdh18, Cdh24, Cdhr3, Cdk3, Cdkn1a, Cdkn2a, Cebpa, Cenpa, Cenpw, Cfap100, Cfap184, Cfap299, Cfap300, Cfap74, Cfp, Cgas, Cgref1, Chat, Chdh, Chit1, Chn1, Chrdl2, Chrm3,
Chrm4, Chrna5, Chrna6, Chrnb3, Chrnb4, Chst3, Chst4, Chtf18, Ciart, Cidea, Ciita, Cimap1a, Cimap1d, Cimip2b, Cish, Cited1, Cited4, Ckap2, Cks1b, Cks2, Clcf1, Clcn1, Cldn14, Cldn15, Cldn22,
Cldn3, Cldn8, Clec11a, Clec12a, Clec18a, Clec7a, Clspn, Cnga2, Cnmd, Cnpy1, Cntn6, Coch, Col15a1, Col20a1, Col24a1, Col2a1, Col3a1, Col5a2, Col5a3, Col6a1, Col6a5, Col9a1, Col9a2, Col9a3, Cox6a2,
Cox6b2, Cpa4, Cplx2, Cplx3, Cpn1, Cpne5, Cpne9, Cpt1b, Cpxm2, Creb3l3, Crh, Crhbp, Crip2, Crip3, Crybb3, Crybg2, Cst7, Ctf1, Cth, Ctla4, Ctxn2, Cxcl11, Cxcl14, Cxcl5, Cyb5r2,
Cyp11a1, Cyp27b1, Cyp8b1, Dach2, Dbp, Dcaf12l2, Dcdc2c, Dct, Ddit4, Ddit4l, Ddn, Ddx60, Defb1, Derl3, Dgat2l6, Dgkz, Dio2, Dio3, Dkk1, Dlec1, Dleu7, Dlx4, Dlx6, Dmc1, Dmkn,
Dmp1, Dmpk, Dmrt2, Dmrt3, Dmrta1, Dnaaf1, Dnah1, Dnah8, Dnajc21, Dnase1l2, Dnhd1, Dnmt3l, Dok3, Dppa2, Dpyd, Dpysl3, Dpysl5, Dram1, Draxin, Drc1, Drc11l, Drc5, Drd1, Drd2, Drd3,
Drd4, Drd5, Dsc1, Dsc2, Dsp, Duoxa1, Dusp1, Dusp13, Dusp14, Dusp2, Dusp4, Dusp5, Dusp6, Dynlt5, E2f2, Ecel1, Ect2, Eda2r, Efcab6, Efhd2, Egr1, Egr2, Egr3, Eif2ak2, Emid1,
En1, En2, Enc1, Endou, Enkur, Enpp3, Enpp6, Epgn, Epha10, Epha8, Epop, Epor, Epyc, Ercc6l, Erfe, Erich2, Ermap, Ern2, Esco2, Espnl, Esr2, Esrp1, Esrrb, Esyt3, Etnk2,
Etnppl, Eva1a, Evc, Evc2, Exoc3l2, F3, Fa2h, Fabp4, Fabp7, Fahd2a, Fam107a, Fam163a, Fam186a, Fam186b, Fam43a, Fam78a, Fate1, Fbl, Fbxw7, Fcrl6, Fcrla, Ffar3, Fgf10, Fgf16, Fgf17,
Fgf3, Fgfr4, Fggy, Fhad1, Fibcd1, Fibin, Fkbp11, Fkbp14, Fkbp5, Flnc, Fmo2, Fndc8, Fos, Fosl2, Foxa1, Foxm1, Fpr1, Frmd6, Fst, Fstl4, Fut2b, Fut7, Fxyd3, Fxyd5, Gabrd,
Galnt15, Galr2, Gas2l2, Gbp2b, Gbx1, Gch1, Gcnt4, Gdnf, Gdpd3, Gdpd5, Gem, Gfra2, Gfy, Ggn, Ggt6, Gipc2, Gjb4, Gjb6, Gjc2, Glipr1, Glp2r, Glra1, Glra3, Glt8d2, Glul,
Gng11, Gng4, Gng7, Gnrh1, Golm1, Gp1ba, Gp1bb, Gpat2, Gpd1, Gpr139, Gpr15, Gpr153, Gpr3, Gpr6, Gpr65, Gpr83, Gpr84, Gpr88, Gprin2, Gprin3, Gpt, Gpx6, Grap2, Grid2ip, Grifin,
Grk1, Grm2, Grm3, Grm4, Gsg1l, Gsta13, Gstm2, Gsx1, Gsx2, Gtse1, Guca1b, Gucy1a1, Gucy2c, Gucy2f, Gxylt2, H2ac19, H2bc6, Hapln1, Hbegf, Hcar2, Hebp2, Heph, Herc6, Hes3, Hif3a,
Hipk4, Hjv, Hlf, Hlx, Hnf1b, Homer1, Hotairm1, Hoxa1, Hoxa2, Hoxa3, Hoxa4, Hoxa5, Hoxa7, Hoxb2, Hoxb3, Hoxb5, Hoxb6, Hoxb8, Hoxb9, Hoxc10, Hoxc13, Hoxc4, Hoxc5, Hoxc6, Hoxc8,
Hoxc9, Hoxd1, Hoxd3, Hoxd8, Hoxd9, Hpgd, Hpn, Hrh3, Hrk, Hs3st3a1, Hsd17b14, Hsh2d, Hspa1b, Hspb1, Htr1b, Htr1d, Htr2a, Htr3a, Htr4, Htr6, Htra1, Htra4, Htt, Icam4, Id4,
Ido1, Ido2, Ier2, Ier5l, Ifi44, Ifit1bl1, Ifnlr1, Igf2bp3, Igfbp4, Igfn1, Ighg1, Ighm, Igsf10, Igsf9b, Ihh, Ikzf3, Il12rb1, Il17b, Il17rb, Il20ra, Il22ra1, Il25, Il27ra, Il2rb, Il33,
Il36g, Il7r, Ildr1, Impg1, Inf2, Inhba, Inka2, Inmt, Insig1, Insl5, Insl6, Insyn2b, Ints7, Ip6k3, Iqcm, Irf7, Irx2, Irx3, Irx5, Isl2, Ism1, Itga10, Itga11, Itga9, Itgal,
Itgax, Itih3, Itk, Itpka, Jaml, Jdp2, Jhy, Jsrp1, Junb, Kalrn, Kash5, Kbtbd13, Kbtbd6, Kcna1, Kcna5, Kcnc3, Kcnh3, Kcnh4, Kcnh5, Kcnip2, Kcnj5, Kcnk13, Kcnk4, Kcnk5, Kctd1,
Kctd16, Kera, Kif11, Kif17, Kif23, Kifc5b, Kirrel2, Klf10, Klf2, Klf4, Klhdc7a, Klhl1, Klhl14, Klhl40, Knstrn, Krt17, Krt222, Krt73, Krt80, Krt9, Krtcap3, L3mbtl4, Lad1, Lamp5, Lat,
Lbx1, Lcat, Ldhd, Lenep, Lgals2, Lgals3, Lgals3bp, Lgals6, Lgals7, Lgi4, Lhx1, Lhx4, Lhx5, Lif, Lin28b, Lingo1, Lingo3, Lipg, Lmo1, Lmx1b, Lpar2, Lpl, Lratd1, Lratd2, Lrg1,
Lrmda, Lrrc10b, Lrrc26, Lrrc32, Lrrc74b, Lrtm1, Lsm7, Lsp1, Ltbp2, Ly6d, Ly6g5b, Ly9, Lynx1, Lyrm7, Lyzl4, Lzts3, Mab21l2, Mafa, Magel2, Majin, Mal, Malat1, Mall, Mansc4, Map3k14,
Map3k6, Map7d3, Mapk12, Mapk4, Marcks, Mas1, Masp2, Mast3, Mastl, Matn1, Matn2, Matn3, Mc2r, Mc3r, Mc4r, Mchr1, Mdfi, Mdfic2, Megf11, Mei1, Melk, Meltf, Mertk, Met, Metrnl,
Mettl17, Mfge8, Mgarp, Mgp, Mhrt, Mir155hg, Misp, Mlkl, Mmel1, Mmp12, Mmp17, Mmp2, Mmp21, Mobp, Mocos, Mpl, Mpz, Mpzl2, Mroh5, Mroh8, Ms4a1, Msantd1, Mslnl, Mstn, Muc2,
Muc3a, Mx2, Mxd3, Mxra7, Mybl1, Mybl2, Mybpc3, Myh1, Myh2, Myh4, Myh6, Myh7, Myh7b, Myl4, Myl6b, Mylk3, Mymk, Myo15b, Myo1a, Myo3b, Myo5c, Myo7b, Myod1, Myot, Nat8l,
Nbl1, Ncapg, Nckap5, Ndrg2, Necab2, Net1, Neu2, Nexn, Nfe2l3, Nfya, Ngef, Ngfr, Nhlrc4, Niban3, Nkapl, Nkd2, Nkpd1, Nkx2-2, Nkx2-3, Nkx3-1, Nkx6-1, Nlrc3, Nlrp6, Nmb, Nmrk2,
Nnmt, Nod2, Nos1ap, Noxred1, Npas4, Npc1l1, Nphs1, Npl, Nppc, Npsr1, Nptx2, Nptxr, Npy, Npy2r, Nr1d1, Nr4a1, Nr4a3, Nrep, Nrn1l, Nrtn, Ntng2, Ntrk1, Nup93, Nupr1, Nxph3,
Oas2, Obscn, Odad3, Odf4, Olr1, Onecut1, Onecut2, Oprd1, Oprk1, Oscar, Otof, Otogl, Otop2, Ovgp1, Oxgr1, Oxt, P2rx3, P2ry4, P4ha3, Pabpc4l, Pafah1b3, Pamr1, Pappa, Parpbp, Patl2,
Pax1, Pax2, Pcare, Pcdh11x, Pcdhb2, Pck1, Pcp4, Pcp4l1, Pcsk9, Pdcd1, Pde10a, Pde6g, Pde7b, Pdia5, Pdp1, Pdyn, Pdzd2, Penk, Per1, Per2, Per3, Perm1, Pgam2, Pgc, Pglyrp1,
Phex, Phf21b, Phox2a, Piezo2, Pif1, Pim1, Pinlyp, Pip5kl1, Pitpnm2, Pitx2, Piwil2, Pkd1l1, Pkd1l3, Pkhd1, Pkhd1l1, Pkp1, Pla2g3, Pla2g4a, Pla2g4c, Plch2, Plcz1, Pld6, Plekha2, Plekha4, Plekhg4,
Plekhn1, Plet1, Plg, Plin1, Plin5, Plk1, Plk5, Plpp2, Plpp3, Plscr5, Plxnb3, Pmch, Pmepa1, Pmp2, Pnmt, Pnpla1, Podn, Poln, Polr2a, Pop5, Popdc2, Pou4f1, Pou4f2, Pou4f3, Ppl,
Ppp1r14d, Ppp1r16b, Ppp1r1a, Ppp1r1b, Ppp4r4, Pradc1, Prdm12, Prdm8, Prickle3, Prlhr, Prodh, Proser2, Prr11, Prr15l, Prr22, Prrg1, Prss16, Prss22, Prss23, Prss33, Prss41, Prss53, Prx, Psors1c2, Pstpip2,
Ptch2, Ptges3l, Ptgis, Ptgr1, Ptgs2, Pthlh, Ptk6, Ptpn20, Ptpn7, Pttg1ip2, Ptx3, Qrfpr, Rab25, Rab44, Rad51ap1, Rag1, Ramp3, Rasal3, Rasd1, Rasd2, Rasef, Rasgrf2, Rasgrp2, Rasl10a, Rasl11a,
Rassf6, Rassf7, Rbm11, Rbm20, Rcvrn, Rec8, Retn, Rfc5, Rflnb, Rfx6, Rgs11, Rgs13, Rgs16, Rgs20, Rgs4, Rgs8, Rgs9, Rgs9bp, Rhbdl3, Rhcg, Rho, Rilpl1, Rin1, Rln1, Rnf207,
Rnf39, Rnf43, Robo3, Ror1, Rph3a, Rpl3l, Rprm, Rps6ka2, Rreb1, Rs1, Rsad2, Rsph10b, Rspo1, Rtl1, Rtn4r, Rtp1, Rtp4, Ryr1, S100a3, S100a7a, S100a9, S1pr1, Saa2, Sack1a, Sack1b,
Sack1d, Sack1h, Samd3, Samd9l, Sap25, Satl1, Saxo1, Sbk3, Scml4, Scn10a, Scn4b, Scn7a, Scn9a, Scnn1g, Scrt2, Sctr, Scube1, Scx, Sdcbp2, Sdf2l1, Sdk2, Sdr9c7, Sds, Sebox, Sec14l1,
Sec14l3, Selenov, Sema3d, Sema3f, Sema4a, Sema7a, Septin5, Serpina9, Serpinb10, Serpinc1, Sertad1, Sfmbt2, Sfn, Sfrp1, Sftpc, Sgca, Sgk1, Sh3bp1, Sh3rf2, Shbg, Shcbp1l, Shh, Shkbp1, Shox2, Sik1,
Sipa1l1, Six6, Skap2, Skor1, Sla2, Slamf8, Slamf9, Slc10a4, Slc12a1, Slc13a1, Slc13a5, Slc15a1, Slc17a9, Slc1a2, Slc1a7, Slc23a3, Slc24a2, Slc24a4, Slc26a5, Slc26a9, Slc27a3, Slc27a5, Slc27a6, Slc28a1, Slc2a9,
Slc30a2, Slc34a1, Slc34a3, Slc35d3, Slc38a8, Slc39a2, Slc39a4, Slc39a5, Slc43a1, Slc45a3, Slc4a11, Slc4a4, Slc5a11, Slc5a7, Slc68a2, Slc6a15, Slc6a16, Slc6a5, Slc9a3, Slc9a4, Slc9a5, Slco2a1, Slitrk6, Smim24, Smim3,
Smoc1, Smtnl2, Snai3, Sncaip, Sntb2, Socs3, Sohlh1, Sorcs3, Sostdc1, Sowahb, Sox3, Sp5, Spa17, Spag5, Spag6l, Spata1, Spata17, Spata19, Spata21, Spata2l, Spata3, Spem1, Spink5, Spink8, Spmap2,
Spn, Spocd1, Sprr1a, Spx, Srpx, Ssc5d, Sstr1, Sstr5, St14, St8sia2, Stab2, Stac, Stac3, Stap2, Stard8, Stc1, Stil, Stk32b, Stk33, Strip2, Styk1, Sult1a1, Susd2, Sv2c, Syce1l,
Sycp2, Sycp2l, Sync, Syndig1l, Syne4, Syngr4, Synpo, Syt12, Syt15, Syt2, Sytl1, Tac1, Taf7l2, Tafa1, Tal1, Tamalin, Tbc1d2, Tbc1d4, Tbx5, Tcap, Tcf7, Tdrd5, Tdrd6, Tectb, Tesc,
Tespa1, Tgfbr3l, Tgm4, Them6, Thpo, Thrsp, Tigd4, Timp4, Tiparp, Tjp3, Tlcd3a, Tlx2, Tm6sf2, Tmc3, Tmc4, Tmem114, Tmem171, Tmem200b, Tmem236, Tmem26, Tmem40, Tmem52, Tmprss5, Tmprss6, Tmprss9,
Tnc, Tnfrsf10b, Tnfrsf13c, Tnfrsf25, Tnfrsf4, Tnfrsf8, Tnfsf13, Tnfsf13b, Tnfsf8, Tnip3, Tnn, Tnnc1, Tnni2, Tnni3, Tpo, Tpx2, Trabd2b, Traip, Trank1, Trarg1, Trat1, Trh, Trib1, Trib3, Trim40,
Trim54, Trim72, Trpc6, Trpm8, Trpv1, Tsc22d3, Tspan11, Tspear, Ttf2, Ttll11, Ttll13, Ttll3, Ttpa, Twist1, Tyro3, Ubap1l, Ugt2a1, Ulbp1, Unc13c, Unc13d, Upb1, Upk1a, Ush1c, Usp18, Vamp1,
Vax2, Vdr, Vgll2, Vim, Vip, Vrtn, Vtcn1, Vwa7, Vwde, Wfikkn1, Wfs1, Wipf3, Wnk4, Wnt10b, Wnt3, Wnt4, Wnt8b, Wt1, Xdh, Xpnpep2, Yjefn3, Zbbx, Zbtb16, Zcwpw2, Zfp92,
Zfpm1, Zglp1, Zmynd8, Zp1
